Gene list: TRRAP
Species: Homo sapiens
Database: Enrichr library LINCS L1000 CRISPR KO Consensus Sigs
Set type: genes differentially expressed after knockdown, knockout, mutation or overexpression of the named gene
Resource: https://maayanlab.cloud/sigcom-lincs/#/Download

Up-regulated or higher (245):
ABAT, ABCA1, ACKR3, ACTR10, ADAMTS1, ADGRF5, ADGRL2, ADGRL4, ADRB2, AGA, AKR1B10, ALAS1, ALDH1A3, ALDH6A1, AMIGO2, AMOTL2, AMPD3, AMZ2, ANOS1, AOX1, APOLD1, APPBP2, AREG, ARHGAP29, ATP6V1D,
ATRAID, BBX, BDH2, BEX3, BEX4, BHLHE41, BHMT2, BMP7, C1GALT1C1, CA2, CADM1, CAV2, CCN1, CCN2, CD36, CD93, CFH, CHI3L1, CLU, COA3, COL9A2, COMMD8, COX17, CPE, CPQ,
CPVL, CRABP1, CST4, CTBS, CTNNAL1, CTSL, CXCL1, CYB5R1, DHX40, DKK3, DLC1, DMAC2L, DST, DUSP5, EDNRB, EFHC1, ENPP4, EPB41L3, EPHA2, ERLIN2, F2RL1, FABP4, FAM107A, FBN2, FGFR1,
FLT1, FSTL1, FUCA1, FUT8, GABARAPL1, GALC, GATM, GBE1, GJA1, GLRX, GNG10, GNG11, GOLGA8A, GOLGA8H, GPC4, GPR137B, GPRC5B, GPX3, GSPT2, GSS, GSTM3, GSTZ1, GTF2H5, HBEGF, HGSNAT,
HSD11B1, HSPA2, HSPB8, ID4, IFI27, IFIT1, IFT27, IGFBP3, IL13RA2, IL6, INPP4B, ITGA3, KCNJ16, KCNJ2, KRT23, LIF, LOXL2, LRPAP1, LRRC17, LXN, LYPD1, MAF, MAGEH1, MATN2, MCAM,
MGST2, MID1, MINPP1, MME, MPDZ, MRPS33, MSMO1, MTCL1, MYC, MYO6, NACC2, NCSTN, NEBL, NEDD9, NME7, NOVA1, NR4A2, NSL1, NUCB2, OLFML2A, ORAI3, P3H2, PAPSS2, PCK1, PCYOX1L,
PDGFD, PHACTR2, PHLDA1, PIGK, PIGP, PKIG, PLA2G2A, PLAT, PLAU, PLCB4, PLEKHB1, PLEKHM1, PLIN2, PLK2, PPIC, PRKACB, PRKAR1A, PRL, PRSS23, PTGIS, PTPRD, PTPRE, PTPRN2, QKI, QSOX1,
RASSF2, RCAN1, RHOBTB3, RIN2, RNASE1, RRAGD, RTN2, RXYLT1, S100A8, SEC14L1, SEC16A, SIK1, SLC12A2, SLC25A46, SLC2A10, SLC37A4, SLC46A3, SLC4A4, SLC67A1, SMAD3, SMARCD3, SMPD1, SMPDL3A, SNAPC1, SP110,
SPA17, SPAG16, SPARC, SPATA20, SPINT2, SRGN, SRPX, STON1, STX3, STX8, SULT1C2, SURF1, TCEAL1, TCTA, TFPI2, TGFB2, THBD, THBS1, TIAM1, TIMP3, TMEM106C, TMEM14B, TMX4, TNFRSF10B, TOR1A,
TP53BP1, TPP1, TRIM8, TSNAX, TSPAN12, TSPAN4, TSPAN6, TST, TXNDC9, TYRP1, UCHL1, UGCG, UNC50, VCL, WASHC3, WDTC1, WLS, WWOX, WWTR1, ZNF226

Down-regulated or lower (242):
JADE2, PROM1, HERPUD1, KIF5B, GGCT, FSCN1, ZCCHC8, SRD5A1, ASPM, STMN1, SRM, YWHAZ, TYMP, LCK, NCK1, POLE2, DCLRE1C, OIP5, BOP1, HJURP, EZH2, VCAN, MAK16, YBX3, CKS2,
SLC6A15, ZNF107, RASSF1, NUSAP1, CCNA2, PUS1, GNB2, FUS, PRMT5, ACTA1, UQCRH, NOLC1, TCL1A, PDAP1, SIAH2, MKI67, PBK, PYCR1, MID1IP1, ANPEP, CDH1, EIF5, RSL1D1, XBP1, EMILIN1,
IL32, PAX5, PPAT, PLAAT4, S100A10, ALB, CD3D, MYCN, SINHCAF, ITIH2, TUBB3, BCLAF1, GABPB1, FGG, PLK1, PRC1, CRIP1, IGFBP2, MYD88, DDX21, ENO1, CYCS, HOXB6, SLPI, DDN,
POLR3G, LTF, ESRP1, S100A14, PITX1, RRS1, GABRP, PWP1, ARHGAP11A, EIF3B, HLA-DQA1, ODC1, CENPF, CBS, TUBB2A, CD79A, GDI2, GTSE1, NUDT11, NELL2, USP7, MEX3D, UBE2G2, CRABP2, RPP38,
DKC1, ZFP36L2, ID1, SMCHD1, SERPINF1, MLLT11, WDR74, BORA, S100A6, RPL10, CCL5, APOA2, TXNL4B, HOXC6, TUBB, AFP, PFKP, ZNF551, PDSS1, PPP1R14B, GAL, SEPHS1, CDC123, TAGLN2, MSX1,
P2RX5, TMPO, STK26, WDR12, ADK, UBE2S, PAICS, USP1, JADE3, MMP9, PRSS21, WAC, PHB2, DSP, RPL14, GZMA, AEBP1, NIP7, SPATS2L, CDT1, CRKL, RAP2C, CHN1, CEP55, NPIPA1,
DNAJC2, MYBL1, SRSF7, PTPRK, IRAK3, KIF23, ARHGDIA, DEPTOR, NOP16, CDC20, CCL19, POU2AF1, HSPB1, LBR, IL2RG, KIF20A, CCNB2, DDIT4, KLF6, CDCA3, CD19, RAB25, BZW2, PCOLCE, IFI30,
UCK2, SERPINA1, IMPDH2, CBR3, CLIC2, KRT19, AMMECR1, EPCAM, C3, PAPSS1, MZB1, OSBPL3, TMEM243, PIMREG, MAGEA6, CD8A, JCHAIN, CCNF, ST6GAL1, RSRP1, COLGALT1, GREB1, GNLY, APOB, JPT1,
GSTP1, PCBP1, CDC25B, SNRPA, UBE2C, HMGB3, ANP32E, SPC25, ARRB2, MEX3C, SLC1A4, ENO2, POLG2, ESPL1, ATF4, BAZ1A, KDM7A, YBX1, HIC2, KIF18A, AHSG, TPX2, TAF1D, CHPT1, STC2,
GLUL, LMNB1, CENPE, KLRK1, FKBP11, FLNA, POLR1E, DBF4, NEK2, THUMPD2, MAGEA3, ATAD2, DDX39A, AHNAK, TRIM28, DCK, PTTG1
